Organism: Homo sapiens
Source: Enrichr library LINCS L1000 Chem Pert
Set type: genes differentially expressed after treatment with a drug or compound
Resource: https://clue.io/

Up-regulated or higher (106):
- NTRK2 (neurotrophic receptor tyrosine kinase 2)
- APOOL (apolipoprotein O like)
- KDM4B (lysine demethylase 4B)
- KIF22 (kinesin family member 22)
- LHX1 (LIM homeobox 1)
- IGHM (immunoglobulin heavy constant mu)
- TNK2 (tyrosine kinase non receptor 2)
- FAM234B (family with sequence similarity 234 member B)
- ADH5 (alcohol dehydrogenase 5 (class III), chi polypeptide)
- ADCY2 (adenylate cyclase 2)
- FAM13B (family with sequence similarity 13 member B)
- DYNC1LI2 (dynein cytoplasmic 1 light intermediate chain 2)
- PIP4K2A (phosphatidylinositol-5-phosphate 4-kinase type 2 alpha)
- KLHDC8A (kelch domain containing 8A)
- CD8B (CD8 subunit beta)
- ITPK1 (inositol-tetrakisphosphate 1-kinase)
- ARHGAP12 (Rho GTPase activating protein 12)
- DCAF10 (DDB1 and CUL4 associated factor 10)
- ERAP1 (endoplasmic reticulum aminopeptidase 1)
- ITSN1 (intersectin 1)
- PGM5 (phosphoglucomutase 5)
- ADD3 (adducin 3)
- PPP2R3C (protein phosphatase 2 regulatory subunit B''gamma)
- STX1A (syntaxin 1A)
- PPARG (peroxisome proliferator activated receptor gamma)
- KIF1B (kinesin family member 1B)
- ADSL (adenylosuccinate lyase)
- NPRL2 (NPR2 like, GATOR1 complex subunit)
- ARNT2 (aryl hydrocarbon receptor nuclear translocator 2)
- EI24 (EI24 autophagy associated transmembrane protein)
- CDHR1 (cadherin related family member 1)
- NR0B2 (nuclear receptor subfamily 0 group B member 2)
- ADRA1A (adrenoceptor alpha 1A)
- SMC1A (structural maintenance of chromosomes 1A)
- OSM (oncostatin M)
- TNPO2 (transportin 2)
- IMPG1 (interphotoreceptor matrix proteoglycan 1)
- TCF20 (transcription factor 20)
- ELK4 (ETS transcription factor ELK4)
- PIH1D1 (PIH1 domain containing 1)
- NR0B1 (nuclear receptor subfamily 0 group B member 1)
- DSP (desmoplakin)
- IFNA2 (interferon alpha 2)
- CHD3 (chromodomain helicase DNA binding protein 3)
- VAPB (VAMP associated protein B and C)
- PDE4DIP (phosphodiesterase 4D interacting protein)
- ASGR2 (asialoglycoprotein receptor 2)
- MACF1 (microtubule actin crosslinking factor 1)
- CROCCP3 (CROCC pseudogene 3)
- ASRGL1 (asparaginase and isoaspartyl peptidase 1)
- ERLIN1 (ER lipid raft associated 1)
- BCKDK (branched chain keto acid dehydrogenase kinase)
- JAK3 (Janus kinase 3)
- MIS18A (MIS18 kinetochore protein A)
- LAMA1 (laminin subunit alpha 1)
- ZXDB (zinc finger X-linked duplicated B)
- GATA3 (GATA binding protein 3)
- ATXN1 (ataxin 1)
- CDH3 (cadherin 3)
- ARAP2 (ArfGAP with RhoGAP domain, ankyrin repeat and PH domain 2)
- OAT (ornithine aminotransferase)
- DKFZP434A062 (uncharacterized LOC26102)
- ATP6V1E1 (ATPase H+ transporting V1 subunit E1)
- CD3E (CD3 epsilon subunit of T-cell receptor complex)
- NFATC3 (nuclear factor of activated T cells 3)
- BAZ2A (bromodomain adjacent to zinc finger domain 2A)
- JUN (Jun proto-oncogene, AP-1 transcription factor subunit)
- MAP7D3 (MAP7 domain containing 3)
- GRID2 (glutamate ionotropic receptor delta type subunit 2)
- ZXDC (ZXD family zinc finger C)
- LOX (lysyl oxidase)
- GLUL (glutamate-ammonia ligase)
- MVB12B (multivesicular body subunit 12B)
- AMIGO2 (adhesion molecule with Ig like domain 2)
- BCL10 (BCL10 immune signaling adaptor)
- TGM3 (transglutaminase 3)
- IL16 (interleukin 16)
- FBXO9 (F-box protein 9)
- APOF (apolipoprotein F)
- GREM2 (gremlin 2, DAN family BMP antagonist)
- DTL (denticleless E3 ubiquitin protein ligase adapter)
- TRAM2 (translocation associated membrane protein 2)
- KRT5 (keratin 5)
- AAGAB (alpha and gamma adaptin binding protein)
- ZWINT (ZW10 interacting kinetochore protein)
- CCL25 (C-C motif chemokine ligand 25)
- IL13RA1 (interleukin 13 receptor subunit alpha 1)
- MAP2K2 (mitogen-activated protein kinase kinase 2)
- LSM14A (LSM14A mRNA processing body assembly factor)
- AK2 (adenylate kinase 2)
- C11ORF48
- TJAP1 (tight junction associated protein 1)
- COL1A1 (collagen type I alpha 1 chain)
- LIMCH1 (LIM and calponin homology domains 1)
- CEP76 (centrosomal protein 76)
- CD163 (CD163 molecule)
- ATP2B1 (ATPase plasma membrane Ca2+ transporting 1)
- BTF3P11 (basic transcription factor 3 pseudogene 11)
- NEMP1 (nuclear envelope integral membrane protein 1)
- DNAH9 (dynein axonemal heavy chain 9)
- OR7C1 (olfactory receptor family 7 subfamily C member 1)
- C2CD5 (C2 calcium dependent domain containing 5)
- COL4A3 (collagen type IV alpha 3 chain)
- NOX1 (NADPH oxidase 1)
- NALF2 (NALCN channel auxiliary factor 2)
- SNCA (synuclein alpha)

Down-regulated or lower (60):
ARL1, ATRX, BSPRY, CALM1, CAPNS1, CCNG2, CD320, CD6, CEP290, CRYZL1, DDX10, DENND1A, DPP6, DTX2, EDA2R, EGFL6, EML3, ESRRA, FCMR, FKBP4, FNBP1, GABBR2, GLP2R, GNAS, GRM1,
HADHB, HSPH1, HUS1, IARS2, IGFBP3, IL1R1, LDLRAD4, LPGAT1, MELK, MTERF3, NPR2, NR3C1, PFKL, PLP1, PLSCR2, PLXDC1, PLXNA1, PODXL, RAB11B, RFPL2, RPL18, SIKE1, SLC22A1, SLC29A1, SLC30A10,
SLC38A6, SMNDC1, SNAPC3, SSTR3, TIMM9, TMA16, TNIP1, ZNF586, ZNF839, ZP2

Gene list: CPC006 U937 6H-pnu 74654-80.0
